Organism: Homo sapiens
Source: Enrichr library RNAseq Automatic GEO Signatures Human
Set type: genes differentially expressed between conditions of a GEO RNA-seq study

Up-regulated or higher (250):
RUVBL2, FTL, CSF3R, HLA-C, DLGAP5, APLP2, CACNA2D4, ZBTB33, GMFG, BMP8B, ACO2, EIF4A2, COX6C, AK2, COPG2, MGST1, CALM3, DENND3, GAA, RPL17, ADAMTSL4, COLQ, DOCK2, MT-ND2, NDUFS7,
CS, PYGL, HSPD1, ECM1, INPP5D, LPCAT4, SOX4, CLEC11A, KIAA0930, ZYX, IDH1, HMGCS1, PHF10, NXF3, TIFAB, PTTG1, SERINC5, PDHA1, DHRS9, GALM, NPM1, RPL7A, TUBA1C, BRI3BP, CAPZB,
NIPSNAP1, CD4, CCNB1, RPS2, HSPG2, CTSL, FKBP4, HMGCR, FAH, KANK1, PRDX1, EHMT2, BCL2L11, ARHGEF1, CCT4, RPS15, MYO1F, CAP1, SMC4, HSP90B1, CD74, NDUFS2, GLO1, MDH1, MT-CYB,
RAB31, HLA-B, RABGAP1L, ACTG1, RUBCNL, MT-ND4, CD302, PRTN3, MYO18A, VAT1, TLN1, DCTN4, IMPDH2, CERKL, MPP1, GSTP1, PCCB, CYFIP1, MT-CO3, TOP1MT, ACADVL, IRF5, PARP1, COTL1, CAMKK2,
LDHB, CLTCL1, CD38, RPL23, INAVA, CRTAP, FLNB, STOX2, FKBP8, PTPN3, INSIG1, PLAC8, SEL1L3, MT-CO1, UBA1, ARHGEF6, COX7A2, ARPC2, GNPDA1, SLC44A1, MACROD1, HLA-A, TUBB, CDC37, GRN,
EML2, MT-ND3, MRC2, GM2A, TKT, DHCR7, ARHGAP44, DIAPH1, MYO6, GGA2, VDAC1, PSMB8, UQCRC1, EEF2, COX7C, DDHD2, ATP5F1B, ACAP1, AZU1, MT-ND1, MYO10, KDELR1, TTC7A, SSR3, BTK,
EIF4B, BUB1, JCAD, NDUFV1, ECH1, LPCAT1, SLC25A5, TIPARP, ERMP1, HOOK3, IRF8, RPL13A, MT-ND5, BTN3A2, ARHGAP11A, SQOR, GRK2, KCNAB2, MRPL2, SLC25A3, SQLE, UQCRC2, NDFIP1, NNT, UQCRB,
LRP5, HBEGF, KIF20A, MT-ATP8, ACLY, GPI, MT-ND4L, PSME1, KPNA2, TUFM, RHPN1, CCNG1, SMARCD2, SLC2A5, MTATP6P1, SNRPA, ANKRD30BL, CSDE1, JARID2, PLCB2, RAB44, RHOBTB3, RPL36AL, DYSF, CPM,
FDFT1, ELOVL5, COL23A1, CYP51A1, HLA-E, TRAP1, MSMO1, SYNPO2, NKD2, HMGA1, LAT2, TUBA1B, CAST, ALAS1, FDPS, HSPB1, SCUBE1, CHD1L, NCKAP1L, EIF3K, LRG1, SYMPK, MDH2, ATP5F1A, RPS25,
C12orf76, ACAT1, ACTB, SDHA, MT-ATP6, OGDH, PRDX2, UBA7, KAT2A, PFKP, DLL1, MICAL1, MT-CO2, ESF1, PCYOX1, TMSB4X, SKIDA1, PTPRN2, HSP90AB1, ITGA4, COX6B1, WNK1, BSG, CYC1, ARHGDIB

Down-regulated or lower (250):
ZWINT, HELZ2, ARHGEF3, NT5C2, HMGN2, EGR1, SLC38A2, REEP3, ERBIN, G0S2, NIBAN1, CIRBP, MCM5, SETD1B, SAMD9L, NCOA2, PAFAH1B1, P2RX7, SMG1, BRCA1, SPN, EMB, FHL1, KLF13, FYN,
STC2, FEZ1, MAP4K4, EZH2, YWHAH, PLEC, UBC, OSBPL8, DDX3X, PARP9, TNFAIP3, KLF10, AXL, MCM7, ODC1, FLNA, PCK2, FTH1, IRF9, DDIT4, ARRDC4, RAB37, GBE1, NR3C1, SFMBT2,
SLA, LY6E, EIF2AK2, ZC3H7A, ABCA1, IL1RAP, SRSF1, C11orf21, SREBF1, IARS1, SCD, SRSF6, LSP1, FANCI, LMNA, SDC2, RBM8A, DTL, NOTCH1, DGCR8, C19orf48P, WARS1, OGT, RET, CXCR4,
SENP6, SETX, CCAR1, FOS, JUND, CORO1A, IER3, MCM4, HRH2, CCND3, ICOSLG, MEX3C, CTDSP1, RAP2A, PCNA, PLSCR1, SLC38A1, SF3B4, ZFTA, DHFR, NEMP1, LST1, TTYH3, ASCC3, SLC43A2,
STAG1, REV3L, MCM6, TXNIP, TNFRSF10B, RNF145, NOP56, SLC7A1, DDX60, HNRNPK, CHEK1, KIF21B, BZW1, TRIM25, CCNE2, PAG1, BHLHE40, TSC22D3, USP22, PPP1R15A, POLR3C, IRF7, FBXO9, PTP4A1, EIF5,
BRCA2, GAPDH, BRD2, TCF19, UBALD2, XAF1, LGALS1, DEK, CTSZ, RRM2, CTSB, MAT2A, RAB11FIP1, SBF2, CBX6, EIF4G2, XPOT, MCM2, FOSL2, CASP8AP2, NOG, ALDH1L2, RECQL4, HNRNPH1, AHNAK,
FAM13B, H3-3B, NCOA5, CDC6, TARS1, CEBPG, MCM8, CREBBP, FOXO3, OGA, PLEKHO1, LYN, PSAT1, PIM1, MAP1LC3B, PLP2, KLHDC7B, N4BP2, HUWE1, AP4E1, MCM3, MCMBP, CPSF7, RNF130, PKM,
TRPM7, ESYT1, BTG2, LSM8, P2RY8, ATP2B1, CDKN1A, BCOR, TYMP, RUNX1, SARAF, SLC7A5, SEL1L, GAB2, TFRC, BRPF3, MIER3, VEGFA, TCEA1, SLC3A2, USP1, NUDT4, RDH10, ANKLE2, MMS22L,
PTP4A3, SLC37A2, TMX4, SPNS3, RFWD3, ADAR, LAIR1, RBL1, ZFAND3, PCNT, PRKDC, SF1, BMF, CHD4, TNF, KSR1, SORT1, TYMS, H1-0, MDM2, C6orf62, CDC42EP3, SNHG32, SRSF10, TPT1,
GLIPR1, LYZ, ATF5, ZFR, DDX5, PKD1, ADGRG5, WDR76, PTP4A2, FEN1, ANGPT1, RESF1, PHLPP1, DYNLL1, SESN2, TRIB3, XBP1, PTPN6, ATAD2, ANKRD11, SLC7A11, CTDSP2, STAT1, RARA, NAB2

Set: Venetoclax Tedizolid Combination Venetoclax-Resistant GSE136032 1
Study: GSE136032
